Gene set: CLDN3
Species: Homo sapiens
Database: Harmonizome dataset CM4AI KOLF21J CRISPRi Gene Perturbation Atlas
Description: claudin 3. Tight junctions represent one mode of cell-to-cell adhesion in epithelial or endothelial cell sheets, forming continuous seals around cells and serving as a physical barrier to prevent solutes and water from passing freely through the paracellular space. These junctions are comprised of sets of continuous networking strands in the outwardly facing cytoplasmic leaflet, with complementary grooves in the inwardly facing extracytoplasmic leaflet. The protein encoded by this intronless gene, a member of the claudin family, is an integral membrane protein and a component of tight junction strands. It is also a low-affinity receptor for Clostridium perfringens enterotoxin, and shares aa sequence similarity with a putative apoptosis-related protein found in rat. [provided by RefSeq, Jul 2008] (NCBI Entrez Gene Database, 1365)
Set type: gene perturbation
Association: gene-gene perturbation associations by differential expression of gene A following perturbation of gene B
Measurement: gene expression by RNA-seq

Increased expression (244):
PLAAT4, MYADML2, FOXA2, SH2D1A, PRRX1, TNFSF15, ADGRD1, FAM228A, SIGLEC7, ASPA, PBOV1, LRRC32, POTEI, COX8C, LY6G6C, STRIT1, SMIM35, AQP7, IL1R1, THEM5, EPHB3, CATSPERZ, TDRD10, SOX18, PTGFR,
UGT1A7, LIM2, WDR87, SLC26A1, SCN2B, OR10A3, CRISP2, PRSS41, CASP4, OR5K3, CELF6, OC90, AVPR2, LGALS4, AIRE, PGM5, REM1, NMUR2, EVPL, WFDC11, MRGPRX3, SLC39A12, TAS2R19, TREML1, ARSI,
ABCG5, NOTUM, CELA1, ARSH, S100A5, MISP, SETSIP, GPD1, MAP3K7CL, SPMIP1, PROP1, GPR35, FOXN4, OR6F1, RSPH4A, TMEM40, OR51M1, ARL14EPL, GATA4, HAO1, SQOR, TMEM275, DRC5, C8orf90, UBE2L5,
DNAAF6, GSTT4, CBY2, ELOA2, MINAR2, VEGFD, CSAG2, HNF1B, SRPK3, MAG, ZSWIM2, ACTL10, ACTL8, OR2A2, NRN1, HMGCLL1, LRRD1, OR8D4, OR51B5, SCRT1, OR13H1, TMEM119, PGA3, CASP14, S100B,
GJD4, PRR4, SLC9A3, PGC, CLEC12A, HEPN1, IRGC, TESPA1, ITGB6, NT5DC4, KCNA6, OXGR1, FAIM2, APLNR, SOWAHA, VAV1, KCNK3, CCL24, MYF6, NT5C1B, GRIN1, SLC40A1, KRT13, UBQLN3, C11orf97,
CHIT1, MAB21L2, POU2AF1, CLEC4M, CLEC4D, NPHS2, MS4A7, TEX19, COL17A1, CALHM3, P2RX2, CDHR5, TEX12, PTGIR, IGF2, PRPH, HHATL, KRT12, ITGAD, NUTM2A, VTCN1, APOL6, CIB4, KCNA1, HPGDS,
TMEM156, FKBP1C, IFNE, EOMES, ZNF835, SNAP91, SLX1A, GOLGA8S, TGM3, PLGLB2, ABCA10, BCL2L15, PLA2G4D, SPRN, RGS4, GCGR, SLC25A31, CSF1R, ZMYND10, HSPB9, PRND, PDCD1, DEFB136, SNCG, C16orf54,
SP4, PRAG1, ANKH, DPM1, MRPL43, DUSP12, PIK3C2G, CIMAP2, ZNF430, TEX46, SLC75A1, FPGS, MED29, ZIC1, SUCO, GHITM, GNPNAT1, KANSL1, ACTG1, ADRM1, KLF16, MYO18B, TPPP2, SLC9A2, KIF19,
PHYHIPL, RHCE, GMEB2, ANKRD6, PTPN3, FLOT1, OXR1, NCLN, MRPL3, APCDD1, NFE2, SLC12A9, CREB3L2, EBNA1BP2, EVI2A, SHISA8, EFCAB12, OXER1, HIF3A, CARS1, RAB39B, SLC26A4, RPAP3, CDADC1, PWP1,
LRRN1, ZBTB47, LRRC34, AHR, PDE10A, ARG2, PLA2G12A, GIT1, ACTR3, RYK, HOOK2, METTL5, CCNA2, H4C13, SLC29A1, TLL2, PPP2R2C, DNTTIP1, NEK5

Decreased expression (119):
AANAT, C10orf105, SCN2A, TRPV5, GIPC3, HS3ST6, SNTB2, CELA2A, CCR3, SH3TC2, DBH, NPB, PDE6C, TUBB8, SFTPB, UBQLNL, APBB1IP, DHX29, ART1, IFITM5, MB, B4GALNT1, SLC17A8, ZNF346, PPM1H,
DGAT2L6, VSIG1, PLEKHM3, ZNF732, PACRGL, SPON2, GJA9, SEMA4C, CACNG8, RNF5, KCNJ8, GFRA3, ROM1, PDZRN4, TUBA8, DUSP2, SLA2, SIAH3, RPAP1, RTL6, ZKSCAN5, PYCR3, NEDD4L, PURA, MTSS2,
FOXK2, ANKRD23, ZNF343, PRXL2A, NTMT2, ING5, SLC35F4, LYNX1, FAM78A, MIDEAS, RBM34, SF3B3, AKAP9, BRI3, ADAM10, LRFN4, USF3, OTOA, NXN, VAMP3, EMC9, UCK2, SHOC1, SPMIP4, NIPSNAP3B,
IQCN, IFI6, MFAP4, NAA38, ACTN3, DCP1B, ARHGAP11B, RBKS, TRIM8, PVALEF, CRBN, CSTPP1, CHMP2A, FHIP1A, TAF3, KCTD21, KCTD2, ACTR6, ZBTB42, MTOR, MPHOSPH10, ARHGEF5, SGTA, RNF44, AXIN1,
RBPMS2, RHBDL2, ADAMTS6, LATS1, SMC4, ACER3, DNAJC15, RREB1, TET1, GNS, IFT88, ZC3HAV1L, MAVS, CHD6, BUB1B, PGM2, PUM2, CLPSL2, HACD2
